Organism: Homo sapiens
Source: Enrichr library SysMyo Muscle Gene Sets
Set type: genes differentially expressed in disease samples or models against controls
Resource: http://sys-myo.rhcloud.com/

Down-regulated or lower (300):
4931406P16RIK, A230046K03RIK, A4GALT, A930004D18RIK, AAK1, ACOX1, ADAM17, ADAMTS16, ADD3, ADI1, ADPGK, AGO3, AHCY, AHR, AK010878, AKIP1, AKT1, ALDH3A1, ALDH3A2, AMOT, ANAPC15, ANKIB1, ANKRD23, ANPEP, ANXA8,
AP2B1, AP2M1, AP5M1, APH1A, ARHGEF26, ARL10, ARL13B, ASAH1, ASF1A, ATF2, ATG12, BAALC, BAK1, BAZ2A, BCL3, BCL6B, BEND6, BIN3, BOP1, C1GALT1, C1QL1, C230052I12RIK, CAD, CAR8, CASP7,
CBX6, CCNG1, CCNG2, CD200, CD47, CD53, CD99L2, CDK6, CDKAL1, CDS2, CFH, CHAC2, CHFR, CHMP1B, CHUK, CIBAR1, CLASP2, CLCN5, CMKLR1, CMTM4, CPNE1, CRELD1, CRLS1, CRYBG1, CST6,
CTSL, CUL4B, CYRIB, DENND1B, DENND5A, DHCR7, DIS3L2, DNAJB9, DSCC1, E2F3, E2F5, ECE1, EDIL3, EEIG2, EGLN3, EID3, EIF4EBP2, ELF4, EPB4.1L5, EPHA3, ERLIN1, FAM108C, FAM167A, FAM171A1, FGF11,
FOXQ1, FRRS1, FSCN1, FZD6, G6PD2, G6PDX, GALC, GAS2, GBP8, GCLM, GLUD1, GM10343, GM10495, GM10651, GM11826, GM13034, GM17014, GM4889, GM5331, GM5446, GM5481, GM5643, GM7285, GM7809, GM7931,
GMFB, GNAI2, GNG5, GPR153, GRK6, GSTA4, GTF2H5, H2AC21, H2AX, H4C3, HEPHL1, HIF1AN, HIPK2, HIST2H3C2, ID2, IDH1, IFITM1, IGF2BP2, IL1RN, INIP, IPMK, IPO11, ITGB8, ITPRIPL1, ITPRIPL2,
KANK2, KATNBL1, KIF2A, KLHL12, KPNA4, LGR4, LGR6, LHFPL2, LIMK1, LLPH, LMO7, LNP, LRRC41, LYPLA1, MAGT1, MAMDC2, MATN2, MBOAT1, MBOAT7, MED10, MINDY2, MINK1, MIR19A, MIR3068, MIR692-1,
MIRA, MMGT1, MOSPD2, MSI1, MSLN, MUSK, MYCBP, MYL12B, MYO5A, MYOF, NDC1, NFE2L2, NKAP, NQO1, NRAS, OLR1, ORMDL1, ORMDL2, P2RX4, PABIR2, PARVB, PBX2, PBX3, PCDHB16, PCDHB18P,
PCGF3, PDCD4, PEF1, PEX2, PHOSPHO1, PIGQ, PIR, PLEK2, PLEKHA1, PLSCR1, POLR2E, POLR3G, PPIF, PPP1R13B, PRKACA, PRKAR2A, PRKCD, PRKX, PRL2C5, PRR11, PRRG1, PRRG4, PSTPIP2, PTGR1, PTGR3,
R3HDM1, R3HDML, RAB31, RAP1GDS1, RHBDD1, RNF181, RP2H, RTKN, SEL1L, SERP1, SERPINB9E, SERPINB9F, SFT2D2, SGK3, SH3BGRL2, SH3D19, SHKBP1, SKP1, SLC23A2, SLC25A30, SLC2A3, SLC35F5, SLC40A1, SLC48A1, SLC66A3,
SLC71A2, SMARCD1, SNORA2B, SNORA70, SNORD57, SNRPC, SNX12, SNX5, SORCS2, SPRR1A, SRD5A1, SRGAP1, SRXN1, SSH2, STRIP2, SYN1, TANGO2, TBC1D13, TIAM1, TMA7, TMA7-PS, TMED5, TMEM167A, TMEM65, TMUB2,
TNFRSF1B, TNFRSF23, TOB2, TOMM22, TRAF6, TSTD2, UAP1, UBE2F, UBXN4, UEVLD, UHMK1, UHRF1, USO1, USP1, USP22, UXS1, VEGFC, VRK3, WASF2, WDR76, ZBTB33, ZDHHC2, ZFP259, ZFP617, ZFYVE9

Gene set: MGS292 C2c12 myoblast overexpression miR145 v control GSE26764
Study: GSE26764
